Organism: Mus musculus
Source: Enrichr library RNAseq Automatic GEO Signatures Mouse
Set type: genes differentially expressed between conditions of a GEO RNA-seq study

Up-regulated or higher (250):
AC152063.15, Acta1, Acta2, Adam12, Adam8, Adamts5, Adamts1, Adm, Aebp1, Alcam, Angpt2, Angptl4, Angptl7, Ankrd1, Anpep, Apoe, Arhgef40, Ass1, Atoh8, Atp1b1, Azin2, B430305J03Rik, Bgn, Bmp1, Bmp4, C1qtnf3,
C5ar1, Cacna1h, Cand2, Cavin2, Ccn2, Cd248, Cdc42ep1, Cdh3, Cdkn1c, Cers1, Chst14, Chst2, Cited2, Clca3a1, Clcf1, Clip2, Cnn1, Coch, Col10a1, Col11a1, Col16a1, Col18a1, Col1a1, Col2a1, Col5a1,
Col5a3, Col7a1, Col8a1, Cotl1, Creb3l1, Crim1, Crlf1, Csf1, Cthrc1, Ctsb, Cxcl12, Dact3, Dbn1, Dennd2a, Des, Dkk3, Dlk1, Dnaaf9, Dusp5, Dysf, Emilin1, Eno2, Epb41l1, Errfi1, F2r,
F3, Fblim1, Fgd3, Fgf7, Fgfr2, Fhl1, Fhl2, Fn1, Fosb, Foxc1, Foxc2, Foxg1, Galnt18, Gap43, Rgs16, Gja1, Gjb2, Glipr2, Gm10156, Gm14026, Gm15772, Gm37009, Gm5855, Gm8494, Gnb4,
Gpc1, Gpc3, Gpnmb, Gpr153, Gpr176, Gprc5b, Grem2, Grik5, Gvin1, Hic1, Hmox1, Hoxb9, Hspb7, Icam1, Ier5, Ier5l, Igf2, Igfbp2, Igfbp5, Igfbp7, Il11, Il1rl1, Il4ra, Inhba, Inhbb,
Irag1, Itga5, Jph2, Kcnab1, Klf2, Krt7, Lgals3bp, Lhx9, Lipe, Lmcd1, Loxl1, Loxl2, Lpar1, Lrrc32, Lsp1, Ltbp1, Ltbp2, Ltbp3, Lyz2, Maf, Maged2, Map1a, Marcksl1, Masp1, Mcam,
Mdk, Mfge8, Mgp, Mn1, Mob3a, Mogat2, Mpzl2, Mrc2, Mrtfa, Msx2, Mvb12b, Myl9, Mylk, Nab2, Ndnf, Ngf, Nnat, Npdc1, Nrp1, Nsg1, Olfml2b, Orai2, Osr1, P4ha2, P4ha3,
Pdgfra, Pdgfrb, Peg3, Penk, Pkdcc, Plat, Plau, Plin4, Plod3, Plpp3, Plxnd1, Postn, Prg4, Prickle1, Prkar1b, Ptn, Ptprn, Ptx3, Qsox1, Rasa4, Rcn3, Rhob, Rnps1-ps, Rps18-ps5, Rps18-ps6,
S1pr3, Scarf2, Sdc3, Selp, Sema3a, Sema3f, Serinc2, Serpine1, Serpine2, Serpinf1, Sfrp2, Sgk1, Spp1, Shisa4, Slc27a1, Slc4a2, Slc6a17, Smad6, Smad7, Smoc2, Smtn, Sncg, Sod3, Sorcs2, Sox4,
Sox9, Speg, Spsb1, Sulf1, Svep1, Syngap1, Synpo, Tagln, Tbx2, Tbx20, Tgfb1i1, Tgfb3, Tgfbi, Thbs1, Tmem150a, Tnc, Tpm1, Tsc22d2, Unc5b, Unc5c, Vasn, Vav1, Wt1, Zfp703

Down-regulated or lower (250):
4930523C07Rik, Abhd17c, Acss2, Adam23, Adap1, Add3, Adgrd1, Adh7, Adipor2, AIM1, Aim2, Ak3, Akap19, Akap7, Akr1c18, Aldh3a1, Als2cl, Amd1, Ammecr1, Ano1, Anxa8, Ap1s3, Apcdd1, Apool, Aqp3,
Arap1, Arhgef3, Arl4d, Asns, Aspa, Atp2a3, Avil, Bmp6, C1ra, C1s1, Cacybp, Cadm3, Capn5, Carnmt1, Cd24a, Cd34, Cd55, Ceacam1, Ces1f, Ces2g, Cfh, Chmp4c, Chrdl1, Cobl, Crabp2,
Crnn, Cth, Ctnnd2, Cxadr, Cyp2s1, Cyp4f39, Dcn, Dock11, Dusp14, Dusp22, Echdc1, Ecscr, Efhd1, Eif2s3y, Eif3e, Elmod1, Emc2, Epb41l4b, Epha7, Epop, Eva1c, Fam174b, Fam180a, Fetub, Fgf18,
Fgf4, Fignl2, Filip1, Frmd3, Gjb3, Gltp, Gm12669, Gm12693, Gm13237, Gm14388, Gm15542, Gm20775, Gm2427, Gm42674, Gm45062, Gm4631, Gm7206, Gm9923, Gna14, Gnpnat1, Gpr50, Grtp1, Gsdmd, Gsta4, Hbb-y,
Hck, Heg1, Hmgxb4, Homer2, Hprt1, Hrh1, Hspa12b, Htra3, Idh1, Idi1, Ifi209, Iqgap2, Itgb4, Kank4, Klk10, Klk14, Kpna2, Krt13, L1td1, Lama4, Lamb3, Lamc2, Lemd1, Lgals9, Lpl,
Lrrc75a, Ly6a, Ly6a2, Mal, Mall, Maoa, Marchf10, Mboat1, Mboat2, Mfap5, Mfsd6, Mindy3, Mras, Ms4a4b, Msc, Msln, mt-Co3, Nampt, Nccrp1, Nefl, Nfe2l3, Ngef, Nppb, Nt5c3, Ntn1,
Ociad2, Paics, Papss1, Parp12, Pcolce2, Pcyt1b, Pde2a, Pde9a, Pi16, Pipox, Pir, Pkp1, Pla2g7, Plek2, Plekha6, Pnpla3, Pnpla8, Podxl, Pola1, Polr3g, Pou4f2, Ppfia4, Ppp1r2-ps4, Prelp, Prorp,
Prrg3, Prss35, Psip1, Ptges3-ps, Rab11fip5, Rap1a, Rapgef4, Rdm1, Reep1, Rflnb, Rgs20, Rhpn2, Rnf13, Rnf26rt, Rpl22l1, Rpl30-ps10, Rpl39l, Rtn4r, Rtraf-ps, Sat1, Sbspon, Scara5, Scg5, Scoc, Sec61g-ps2,
Sema5b, Serpinb8, Shcbp1, She, Sigirr, Slc12a8, Slc35g1, Slc44a1, Slc66a3, Slurp1, Smc4, Smpdl3a, Snx16, Spata31e2, Sprr3, Srgn, Srp54a, Ssb, St3gal6, Stmn2, Stxbp3, Susd2, Tbc1d24, Tek, Tgm3,
Tlx2, Tmc6, Tmem35a, Tnfrsf11a, Tnfsf9, Tppp3, Trnt1, Trpv4, Tspan15, Tubb3, U90926, Uba3, Ubb-ps, Ube2v2, Ugt1a6a, Uqcrb, Ush1c, Usp1, Vat1l, Vma21, Vtcn1, Wnt7a, Zbtb7c, Zfp423, Zfp984

Gene set: Obox1 Mesenchymal-To-Epithelial Mitigating Hyper-Proliferation GSE97859 5
Study: GSE97859
